Organism: Homo sapiens
Source: Enrichr library LINCS L1000 Chem Pert
Set type: genes differentially expressed after treatment with a drug or compound
Resource: https://clue.io/

Up-regulated or higher (83):
ABHD4 ACKR3 AKR1B10 AKR1C3 ALDH2 ALDH3A1 AQP3 ARMCX2 ARMCX6 BEX4 BHLHE41 BIK BST2 C1orf54 CBR3 CCND2 CEBPA CFD CHI3L1 CHMP2A CLEC11A CRABP2 CRIP1 CTSK CYP4B1
DAAM2 DACH1 DKK2 ELF3 EPHX1 F13A1 FCER1G FCGRT FGFR2 FGG FRZB GATM GLUL GPM6B GSN H1-2 H2AC6 HILPDA HMOX1 IFNGR1 KDM3A KLHDC2 LACTB2 MAP2K6 MERTK
NOTCH3 OLFM4 PBX1 PDZK1IP1 PEX11A PLAAT4 PLCB1 PLGRKT PLPP3 POLG2 PRKCB PTGDS PYCARD RAB31 RASSF2 RTN2 S100A9 SALL2 SELENBP1 SELENOP SERPINF1 SLPI SPARC SQSTM1 SRD5A1
SSPN SULT1A1 SYBU SYK TNFSF10 TSC22D3 TYROBP UCP2

Down-regulated or lower (63):
ABCF1, ACTG2, AKAP12, ALDH1A3, AREG, ARHGAP29, AXL, CARD10, CAV1, CAVIN1, CCDC86, CCN1, CCND1, COL4A6, CSRP1, CTNNAL1, CTPS1, DKK1, DUSP4, EGR1, EPHA2, EREG, F3, FOSL1, G0S2,
GNG11, HSPA8, IER3, IFRD2, IGF1R, ITGA6, JUN, KRT18, KRT81, LAMB1, MAFF, MAP7, MET, MICAL2, MRPS2, MSMB, MYBL1, MYOF, NAV3, NRP1, NT5E, PFKP, PHLDA1, PHLDA2, PPIF,
PTPRN2, SERPINE2, SFRP1, SLC43A3, SPRY2, TBL1X, TFPI2, THBS1, TLCD3A, TNFRSF12A, TPM1, TSPAN4, TUBB6

Gene set: LJP006 BT20 24H-canertinib-0.37
